Organism: Homo sapiens
Source: Enrichr library LINCS L1000 Chem Pert
Set type: genes differentially expressed after treatment with a drug or compound
Resource: https://clue.io/

Up-regulated or higher (46):
RGS1, PMAIP1, LCK, PTGER4, KCNMA1, DUSP1, COL9A3, PPP1R15A, JCHAIN, HMOX1, BAG3, FOSB, HSPA6, DDIT4, NR4A1, CHORDC1, MAFF, SMURF2, SFRP4, CCND2, JUN, CKS2, FOS, HSPH1, BTG3,
JMJD6, HERPUD1, INSIG1, CHAC1, EGR1, LDLR, ATF3, IER5, NR4A2, DUSP2, STK17A, CD69, CTH, JUNB, ZFP36, ITM2A, DDIT3, DNAJB1, CD8A, SCGB2A2, BTG2

Down-regulated or lower (31):
A2M, ABCC3, ALDH3A2, ARL6IP5, BBOX1, CD24, COL3A1, CYBB, EREG, FN1, GPRC5B, GRB14, GSN, HES1, IFITM3, JAG1, LAPTM4B, MEF2C, MYC, NRP1, PRTN3, RBP1, SELENOP, SGCB, SYPL1,
TACSTD2, TIMP1, TNS1, TNS3, TPM1, UCHL1

Gene set: LJP006 BT20 3H-withaferin-a-3.33
